BRD-K72414522_AZD-5438_HME1_24_h_3.33_um
Homo sapiens, Harmonizome dataset LINCS L1000 CMAP Signatures of Differentially Expressed Genes for Small Molecules

Set type: small molecule perturbation
Association: gene-small molecule associations by differential expression of gene following small molecule perturbation
Measurement: gene expression by L1000 assay

Increased expression (115):
RNMT CXADR ABCG2 PHACTR1 AQP8 HS3ST2 RNASE1 PTDSS1 GOLT1B SERPINB4 ARL4C SPON1 EIF3M SERTAD2 HMOX1 C8orf33 ZNF91 XIST RALA TAF1D ZNF331 SMIM7 WT1 SATB2 CHERP
PHF20 MAGEA3 ALDH2 CXCL8 PELI1 1060P11.3 MAGEA6 NRIP1 PLIN2 PTPRD RUNX3 NGRN TOMM20 DOK5 POLR1C HSPA6 SST ACP5 SCG5 TICAM1 KRT6A WDR3 NOLC1 RRAGD DNTTIP2
SAT1 AZIN1 FGR YTHDF1 CRABP1 NDP GLS RPS5 RRAD RAB11FIP1 LOC283683 REG1A PER2 SMAD7 SERPINF1 KRT19 KLK10 WDR45B GPR183 KRT4 DDX21 CELF2 HIRA TPD52 JAG1
C6orf62 YWHAZ MAP2K3 MXI1 LZTS3 MUC16 IFI27 HDAC9 SLC25A32 TGFA TSPAN7 RSL1D1 BHLHE41 SPRR2B CCDC47 GATAD2A PRR7 RIOK3 CALB1 KRT13 AGT CLCA4 RBM15 ATP6V1C1 RBP1
MS4A12 MXRA5 VTCN1 CA11 MLF1 GCLC F12 IER5 UTP14A RABGGTB LYN CCL20 KCMF1 ACKR3 CD300A

Decreased expression (130):
SMC4 AKAP7 CDC20 TGFBR2 SEMA3C GTSE1 ITGBL1 PRSS23 DMD NIBAN1 CAV2 PBK DKK1 GAS1 HMMR FOXM1 ACSL3 VCAN HOXC6 IGF2BP3 TESC TTK NCAPG LBR SPARC
JADE2 RBPMS NEK7 BNIP3L CCNB2 AGR2 DEPDC1 MAGED1 CKS2 LUM MKI67 TACC3 KIF23 CDCA3 LAMB1 TACC2 CAST SPC25 TIA1 NDC80 MET IGHM ASPM UBE2S AQP3
CARHSP1 PCM1 MTUS1 KIF14 NMI LOX MAGED2 CENPA LOXL2 DLGAP5 RAC2 CCNA2 SMC2 FDFT1 KIFBP CFH YKT6 TXNIP SORBS1 NRP1 TOP2A UBE2C TMEM50A DCN KIF2C
MCM5 IFI16 ADAM10 ACSL1 IGFBP6 CDK1 BUB1 TFPI AZGP1 COL4A5 AURKA DLC1 HPGD TSPAN13 FZD7 NNMT POLD4 STOM GLRX AMIGO2 MANSC1 OSBPL8 ARHGEF12 CENPF EFEMP1
PXDN ASF1B UAP1 FBN1 DEPP1 RPS4Y1 PLK1 MAP3K5 HMGB2 TCN1 STMN1 ATF5 LIMA1 TPM1 WNT5A KIF4A CCNG2 CCN2 CDCA8 DPYSL2 SFRP1 TPX2 COL5A2 ADGRG2 NUSAP1
ENPP2 LXN TSPAN8 TMSB15A KIF20A
